Organism: Homo sapiens
Source: Enrichr library LINCS L1000 Chem Pert
Set type: genes differentially expressed after treatment with a drug or compound
Resource: https://clue.io/

Up-regulated or higher (67):
ACAA2, ADAMTS7, ADCY2, ADH5, AKR1C3, ALDH3A1, ALG12, APOOL, ARHGAP25, ARID5B, ATP2B1, ATXN2L, BATF, BAZ2A, BCL10, BHLHE40, CA12, CACNA1D, CACYBP, CAPG, CBFA2T2, CCHCR1, CD58, CDC20, CEP72,
CHRDL1, CLCN7, CLPX, CPN2, CRISP1, DBH, DLGAP4, DNAJB4, DNMT3L, DPT, DSG2, EI24, ELAVL1, ENDOU, EP400, ESR1, GMNN, GNB5, HLTF, IL17RC, INF2, ING1, INHBE, KDM3A, KRT31,
LHCGR, MARS1, NAXD, NOTCH1, NPR2, POP4, PPARG, PPFIBP2, PTK2B, SMC1A, STK10, SYK, TGFB2, USP14, XK, ZNF768, ZNF813

Down-regulated or lower (15):
- ASS1 (argininosuccinate synthase 1)
- MYL9 (myosin light chain 9)
- PIK3R3 (phosphoinositide-3-kinase regulatory subunit 3)
- ALOX5AP (arachidonate 5-lipoxygenase activating protein)
- BAD (BCL2 associated agonist of cell death)
- EPHX2 (epoxide hydrolase 2)
- NRTN (neurturin)
- KAZALD1 (Kazal type serine peptidase inhibitor domain 1)
- DAXX (death domain associated protein)
- ARSD (arylsulfatase D)
- CAPN6 (calpain 6)
- NRSN2 (neurensin 2)
- CCKBR (cholecystokinin B receptor)
- PAGR1 (PAXIP1 associated glutamate rich protein 1)
- WASHC3 (WASH complex subunit 3)

Gene list: CPD003 MCF7 24H-thiethylperazine dimalate-10.0
